Organism: Homo sapiens
Source: Harmonizome dataset NIBR DRUG-seq U2OS MoA Box Gene Expression Profiles
Set type: drug perturbation
Association: gene-drug perturbation associations by differential expression of gene following drug perturbation
Measurement: gene expression by RNA-seq

Increased expression (19):
- RPS28 (ribosomal protein S28)
- RPS18 (ribosomal protein S18)
- MTHFD1 (methylenetetrahydrofolate dehydrogenase, cyclohydrolase and formyltetrahydrofolate synthetase 1)
- GPR55 (G protein-coupled receptor 55)
- RPS16 (ribosomal protein S16)
- TMEM151B (transmembrane protein 151B)
- VPS4A (vacuolar protein sorting 4 homolog A)
- UBA1 (ubiquitin like modifier activating enzyme 1)
- MYL2 (myosin light chain 2)
- RPL37 (ribosomal protein L37)
- SEMA4A (semaphorin 4A)
- MYL6 (myosin light chain 6)
- SPCS1 (signal peptidase complex subunit 1)
- AURKB (aurora kinase B)
- PDLIM4 (PDZ and LIM domain 4)
- FASN (fatty acid synthase)
- APRT (adenine phosphoribosyltransferase)
- RRP9 (ribosomal RNA processing 9, U3 small nucleolar RNA binding protein)
- SH2D4B (SH2 domain containing 4B)

Decreased expression (39):
TRNP1 CDK2 BTBD3 THG1L RPN2 PCLAF CCNL1 RAI1 PNN MCM10 SETD7 MAD2L1 RPS23 DNAJA1 MTFR1L GOLGB1 EIF2B2 KHDC1L CMC2 ATP8B3 SEMA4F RPS13 DYNLL1 MRPL21 RAB6A
FBXO28 APOBEC3B XRCC5 ZHX1-C8orf76 NME1-NME2 GON7 GNPDA1 LGALS3 ATF3 NDUFS6 COX7A2 DBI ALG13 TXN2

Gene set: AA-01-XV28_0.1uM
Dose=0.1uM, 5-Benzoyloxy-1(2H)-isoquinolinone, Poly(ADP-ribose)polymerase-2 (PARP-2) Inhibitors targeting PARP2 (Novartis, 659976)
Link: https://pubchem.ncbi.nlm.nih.gov/compound/659976
